hexetidine-6319
Homo sapiens, Harmonizome dataset CMAP Signatures of Differentially Expressed Genes for Small Molecules

Set type: small molecule perturbation
Association: gene-small molecule associations by differential expression of gene following small molecule perturbation
Measurement: gene expression by microarray

Increased expression (98):
- ABCB9 (ATP binding cassette subfamily B member 9)
- ACSL5 (acyl-CoA synthetase long chain family member 5)
- ALB (albumin)
- ANKRD1 (ankyrin repeat domain 1)
- ATF3 (activating transcription factor 3)
- ATXN1 (ataxin 1)
- CALD1 (caldesmon 1)
- CDHR2 (cadherin related family member 2)
- CDKN1C (cyclin dependent kinase inhibitor 1C)
- CEACAM7 (CEA cell adhesion molecule 7)
- CNPPD1 (cyclin Pas1/PHO80 domain containing 1)
- COL6A1 (collagen type VI alpha 1 chain)
- COL7A1 (collagen type VII alpha 1 chain)
- CPLANE1 (ciliogenesis and planar polarity effector complex subunit 1)
- CREB5 (cAMP responsive element binding protein 5)
- CTTN (cortactin)
- CXCL2 (C-X-C motif chemokine ligand 2)
- CXCL3 (C-X-C motif chemokine ligand 3)
- CXCL8 (C-X-C motif chemokine ligand 8)
- DDIT3 (DNA damage inducible transcript 3)
- DDIT4 (DNA damage inducible transcript 4)
- DEPTOR (DEP domain containing MTOR interacting protein)
- DNAJB9 (DnaJ heat shock protein family (Hsp40) member B9)
- DTX2 (deltex E3 ubiquitin ligase 2)
- DUSP1 (dual specificity phosphatase 1)
- EGR1 (early growth response 1)
- EHF (ETS homologous factor)
- EPAS1 (endothelial PAS domain protein 1)
- FAM110B (family with sequence similarity 110 member B)
- FGF23 (fibroblast growth factor 23)
- FYN (FYN proto-oncogene, Src family tyrosine kinase)
- GALNT3 (polypeptide N-acetylgalactosaminyltransferase 3)
- GPC3 (glypican 3)
- GPR161 (G protein-coupled receptor 161)
- GRK3 (G protein-coupled receptor kinase 3)
- HDAC9 (histone deacetylase 9)
- HERPUD1 (homocysteine inducible ER protein with ubiquitin like domain 1)
- HEXA (hexosaminidase subunit alpha)
- HGF (hepatocyte growth factor)
- HOOK1 (hook microtubule tethering protein 1)
- HOXB5 (homeobox B5)
- HSPA5 (heat shock protein family A (Hsp70) member 5)
- HSPA6 (heat shock protein family A (Hsp70) member 6)
- IBA57 (iron-sulfur cluster assembly factor IBA57)
- IDS (iduronate 2-sulfatase)
- IFIT1 (interferon induced protein with tetratricopeptide repeats 1)
- IFIT2 (interferon induced protein with tetratricopeptide repeats 2)
- IGL (immunoglobulin lambda locus)
- IL5RA (interleukin 5 receptor subunit alpha)
- IL6 (interleukin 6)
- INTS15 (integrator complex subunit 15)
- KCNAB1 (potassium voltage-gated channel subfamily A regulatory beta subunit 1)
- KCNK1 (potassium two pore domain channel subfamily K member 1)
- LAMP1 (lysosome associated membrane protein 1)
- LHX2 (LIM homeobox 2)
- LSM14B (LSM family member 14B)
- MT1M (metallothionein 1M)
- MT1X (metallothionein 1X)
- MVK (mevalonate kinase)
- NFKB2 (nuclear factor kappa B subunit 2)
- NRXN3 (neurexin 3)
- NUMA1 (nuclear mitotic apparatus protein 1)
- OAS1 (2'-5'-oligoadenylate synthetase 1)
- OASL (2'-5'-oligoadenylate synthetase like)
- ODF2 (outer dense fiber of sperm tails 2)
- PLCG1 (phospholipase C gamma 1)
- PMAIP1 (phorbol-12-myristate-13-acetate-induced protein 1)
- PSORS1C1 (psoriasis susceptibility 1 candidate 1)
- PTEN (phosphatase and tensin homolog)
- PTPRE (protein tyrosine phosphatase receptor type E)
- RAB3GAP2 (RAB3 GTPase activating non-catalytic protein subunit 2)
- RARG (retinoic acid receptor gamma)
- REEP1 (receptor accessory protein 1)
- RETREG1 (reticulophagy regulator 1)
- RFPL1 (ret finger protein like 1)
- RGS12 (regulator of G protein signaling 12)
- RPP25 (ribonuclease P/MRP subunit p25)
- SLC30A1 (solute carrier family 30 member 1)
- SLC7A11 (solute carrier family 7 member 11)
- SLC8B1 (solute carrier family 8 member B1)
- SMARCA2 (SWI/SNF related BAF chromatin remodeling complex subunit ATPase 2)
- SNAPC4 (small nuclear RNA activating complex polypeptide 4)
- SPSB3 (splA/ryanodine receptor domain and SOCS box containing 3)
- SRRM2 (serine/arginine repetitive matrix 2)
- ST6GALNAC4 (ST6 N-acetylgalactosaminide alpha-2,6-sialyltransferase 4)
- STAT5B (signal transducer and activator of transcription 5B)
- STC1 (stanniocalcin 1)
- STS (steroid sulfatase)
- SUGP1 (SURP and G-patch domain containing 1)
- TMEM259 (transmembrane protein 259)
- TNFAIP3 (TNF alpha induced protein 3)
- TNK2 (tyrosine kinase non receptor 2)
- TREM1 (triggering receptor expressed on myeloid cells 1)
- TTLL5 (tubulin tyrosine ligase like 5)
- VWA5A (von Willebrand factor A domain containing 5A)
- WDR1 (WD repeat domain 1)
- ZNF165 (zinc finger protein 165)
- ZNF44 (zinc finger protein 44)

Decreased expression (98):
NXPH4, PPP1R13B, GSTT1, LRRC37A3, ETV4, PALMD, PPP1R3C, LIFR, ZNF34, BAK1, KIAA0753, CNN2, ODAD2, DOLK, PTGES2, TM7SF2, ZNF574, SAA4, TMEM121, ANKZF1, HOXC4, CTC1, ADAT1, AFAP1, PTCD2,
NEDD4, ENTPD5, PGCKA1, SYTL2, GTF2H4, CHKB, GBF1, RHPN1-AS1, MANBA, GAL3ST4, PSKH1, CATSPERZ, IFI35, SIX1, THBS3, DHRS11, LRFN3, UBQLN4, SCAI, P2RX5, WFDC2, ALDH3A1, ZNF141, CISH, HOXA4,
PRMT7, IL15RA, GDAP1, TIMM50, RAB5B, ZNF215, SLC9A1, MAST3, KDM5C, PRR7, TUBG2, SIRT6, CNNM4, INPPL1, KCTD15, OPA3, EYA4, GPATCH2L, MYL5, NOP2, PKN1, ADAP2, ZNF268, DCAF10, H2BC14,
ARRB2, ZNHIT2, RIN1, GUCY1B2, BACH2, IDI2-AS1, MFSD12, PRAME, HIVEP3, RGL2, BEND5, GPX2, PCOLCE, ARHGAP24, HDAC5, RBM42, PARP16, SLC12A9, ARHGEF5, THAP7, CLSPN, GNG7, CD3D
